# CPC006 VCAP 24H-sb 225002-11.1

Organism: Homo sapiens
Source: Enrichr library LINCS L1000 Chem Pert
Set type: genes differentially expressed after treatment with a drug or compound
Resource: https://clue.io/

Up-regulated or higher (30):
CHIC2, DAXX, MDN1, CDKL5, CAPRIN1, ASB1, PSME2, IGFBP1, PTMA, TAFAZZIN, GPR25, NR4A2, MEIS3P1, CYP2D6, XK, ANKRD27, DICER1, CD8B, STAT5B, RPN1, ABCF2, CALU, ANKRD2, CRHR1, LAGE3,
WASF3, PNLIPRP1, ITGB5, COL5A1, OXCT1

Down-regulated or lower (12):
AFF1 ALDH3B1 ARHGAP35 ATP2B1 BCKDK CD44 CYP51A1 DSG2 ERVMER34-1 FXR1 PRKACA TES
